Gene-By-Sex Tissue-Specific Cardio-Metabolic Traits GSE112947 1
Mus musculus, Enrichr library RNAseq Automatic GEO Signatures Mouse

Study: GSE112947
Set type: genes differentially expressed between conditions of a GEO RNA-seq study

Up-regulated or higher (250):
Igfbp5 Tmem182 Dennd5a Amotl1 Ophn1 Lrrk2 Kctd12b Col6a1 Cdk16 Cdk14 Lamb2 Slc66a3 Emcn Trps1 Lrrc36 Oxct1 Htra1 Slc1a5 Septin8 Lipe Tspan13 Psat1 Cd34 Kctd10 Npdc1
Ackr3 Ddr2 Ppip5k1 Ahnak Capn2 Naaa Acvr1c Heph Rbms2 Wwtr1 Phgdh Celf2 Ccdc80 Cuedc1 Zeb2 Tgfbr3 Ptpn14 Rab34 Prss23 Eps8 Apcdd1 Slc25a36 Ogn Sgcb Ywhab
Tuba1b Ppm1m Art3 Palm Ikbip Sparc Gm28230 Plin1 Emilin2 Myo1c Sh3kbp1 Tmem43 Grb10 Aqp7 Rhoj Col4a2 Rflnb Pdzd2 Kank3 Galnt15 Ca5b Ybx3 Pcdh19 Eeig2 Cav2
Sestd1 Dock9 Slc7a10 Crtap Tspan3 Lamc1 Epb41l2 Ptgfrn Atp1a2 Klf4 Dpysl3 Pxdn Npr3 Lix1l Serpinb6a B3galt2 Kitl Rnf150 Zfta Cntln Pkd2 Sulf1 Cd151 Ahcyl2 Lama4
Snx17 Ano10 Esyt1 Sspn Abcc1 Cers5 Nin Cidec Cavin3 Plp2 Cavin1 Cavin2 G6pdx Sema3c Adam15 Gls Reep5 Mbp Smo Rhoq Il17rd Rsu1 Ctbp2 Sh3glb1 Col4a1
Tenm4 Msrb3 Bicd2 Anxa2 Dram1 Hip1 Pfkp Plau Dsel Jag1 Tcaf1 Tmod2 Arhgef10 Fabp4 Vim Ehd2 Sort1 Glb1l2 Agtpbp1 Phldb1 Slc24a3 Ccnd2 Myo5a Wls Vamp3
Lamb1 Radil Aebp1 Dpep1 Anxa1 Jpt1 Cd93 Lpl Cd200 Snn Ust Dpt Traf7 Cav1 Acot9 Rras Nid1 Fbn1 Mcam Dync1li2 Tpm4 Nedd4 Col6a2 Tnfaip8 Fkbp9
Abca9 Scn7a Pbxip1 Slc25a4 Pygb Sgce Dcbld2 Lama2 Shroom4 Nbea Ctdspl Fgfr1 Sptbn1 Frmd6 Apol6 Dgkd Clstn1 Utrn Eid1 Serpinh1 Ppic Naalad2 Map4k4 Kirrel1 Adamts9
Tshr Fstl1 Atp8b2 Medag Atp2b4 Mxra8 Cyth3 Plxdc2 Adamts2 Ly6c1 Col5a2 Ifngr1 Hoxd8 Epb41l1 Matn2 Akap12 Rasa2 Lox Gnai1 Afap1 Pmp22 Bcam Timp2 Nid2 Aoc3
Sparcl1 Prkar2b Prnp Fry Ankef1 Tmem65 Trim35 B3galnt1 Rgcc Rab11fip5 Itga6 Dst Sorbs1 Fbln2 Plaat3 Abcc5 Arl2bp Adipoq Adamts5 Gsn Efemp1 Loxl2 Setd7 Higd1b Ebf1

Down-regulated or lower (250):
Abca6, Abcb4, Abcb7, Abcc2, Abcd3, Abcg5, Abhd14b, Abhd3, Acaa2, Acat3, Acnat1, Acox2, Acsf2, Acsl5, Adh1, Adh5, Adi1, Adk, Afmid, Ahcy, AI182371, Akr1d1, Aldh4a1, Aldh8a1, Aldh9a1,
Als2, Amacr, Ammecr1l, Amt, Ang, Angptl3, Anks4b, Apoc1, Apoc4, Apof, Apol9b, Apom, Aqp11, Aqp9, Asgr2, Asl, Atp11c, AU022252, Azgp1, Bco2, Bhmt2, Bphl, Brap, C1rl, C2cd2,
C4bp, C8g, Ca5a, Ca8, Cpb2, Cbs, Cdh2, Ceacam1, Cfhr3, Cfi, Chn2, Chuk, Cldn12, Cmtm8, Cpn2, Cpox, Creb3l3, Crot, Cryz, Dcaf11, Ddi2, Decr2, Dennd5b, Dhfr, Dhrs7l,
Crp, Dnase1l3, Dpyd, Ebp, Eva1a, Evi5, F10, F5, F9, Faah, Fads6, Fam169b, Fgd6, Fhip2a, Fpgs, Ftcd, Galm, Gcdh, Gch1, Gclm, Glo1, Glud1, Glyat, Glyctk, Gm18776,
Gne, Got2, Gpld1, Haao, Habp4, Hacd3, Hal, Hmgcs2, Hoga1, Hs3st3b1, Hs6st1, Hsd17b13, Hykk, Iigp1c, Il1rap, Inhca, Ipmk, Itih2, Itih3, Khk, Kif21a, Klkb1, Kmo, Kyat3, Kynu,
Lamp2, Lcat, Lgals9, Lman1, Lrpprc, Masp1, Masp2, Mia2, Mia3, Mims2, Msra, Mst1, Mtfr1, Mthfd1, Mtss1, Mttp, Nadk2, Nadsyn1, Nbr1, Ndrg2, Ndst1, Nipsnap1, Nit1, Nit2, Nlrp6,
Npc1, Nqo2, Nr1h4, Nr1i3, Nr5a2, Oaf, Onecut2, P4hb, Pafah2, Pank1, Pbld2, Pcbd1, Pcyt2, Pecr, Pemt, Pex7, Pgrmc1, Phyh, Plcxd2, Pm20d1, Pnpo, Ppara, Ppm1k, Prdx4, Prkd3,
Prodh2, Proz, Pter, Qprt, Ranbp10, Rcbtb1, Rcl1, Rida, Rmdn2, Rnf103, Sardh, Scly, Sdc2, Sec14l2, Sec14l4, Sec16b, Sec24a, Selenoo, Selenop, Sephs2, Sepsecs, Serpina10, Serpinc1, Serpind1, Shmt1,
Shmt2, Shpk, Siae, Sirt3, Slc10a1, Slc19a2, Slc1a2, Slc23a1, Slc25a13, Slc25a15, Slc25a47, Slc26a1, Slc2a2, Slc2a9, Slc31a1, Slc35d1, Slc35e2, Slc38a3, Slc38a4, Slc39a14, Slc60a2a, Slc67a1, Slc7a2, Smlr1, Soat2,
Sord, Spryd4, Srr, Stab2, Stard5, Stra6l, Suclg2, Sult2a8, Suox, Tbcel, Timd2, Tkfc, Tmbim6, Tmem183a, Tmem97, Tmprss6, Tmt1b, Tprkb, Ttpa, Ugt1a1, Ugt3a1, Ugt3a2, Upb1, Vtn, Zdhhc6
